Entrainment Binds Higher Order GSE115244 3
Mus musculus, Enrichr library RNAseq Automatic GEO Signatures Mouse

Study: GSE115244
Set type: genes differentially expressed between conditions of a GEO RNA-seq study

Up-regulated or higher (250):
1700028J19Rik, 4921513I03Rik, 4933412A08Rik, Abca4, AC152063.15, Actl6b, Actn2, Actn4, Adamtsl1, Adcy6, Aen, Akap10, Alpk3, Amy1, Ankrd13a, Ankzf1, Arvcf, Asphd1, Atg16l2, Awat2, B3gnt8, B430203G13Rik, BC030500, BC051142, Bche,
Bcl11b, Bglap3, Blvrb, C1qtnf1, Cachd1, Cacna1g, Caprin2, Card9, Ccdc158, Ccdc24, Ccnd3, Cd4, Cdc25b, Cdca8, Celf5, Col16a1, Col24a1, Col27a1, Col5a1, Col6a1, Col6a2, Colgalt1, Coro6, Cpsf4, Crocc,
Csf2ra, Csn1s2b, Csn3, Ctsh, Dync1i2, Eif4e3, Elf5, Eno3, Epn3, Ercc1, Fcrl6, Ferry3, Fgf11, Fgf7, Fhl1, Fhl3, Fzd5, Gal3st2c, Ggt5, Gm10134, GM10271, Gm10308, Gm10644, Gm10654, Gm10941,
Gm11225, Gm11416, Gm11800, Gm12757, Gm12889, Gm13199, Gm15276, Gm19203, Gm20386, Gm20537, Gm336, Gm42525, Gm4853, Gm4875, Gm5564, Gm6214, Gm6680, Gm8479, Gnat1, Gpr165, Gprc5c, Grik5, Gtpbp2, H2-T22, Hadh,
Has1, Haus7, Hcrtr2, Hdac7, Homez, Hoxb9, Hsd3b8, Ifit1, Ildr1, Irak1, Kcnt1, Kif18a, Kif4, Kifc2, Klk14, Lamr1-ps1, Las1l, Lef1, Leng8, Lin52, Lmtk3, Lpar2, Lrrc19, Lrrc45, Ltk,
Matk, Mctp1, Metap1d, Mettl1, Mid2, Mpi, Mag, Mterf3, Mthfd2l, Myo15a, Niban3, Nkpd1, Nmb, Noc2l, Nol3, Npepps, Nphp4, Npr2, Nrbp2, Nrdc, Nudt5, Obscn, Ocstamp, Olfml3, Oprd1,
Or2h1b, Pabpn1, Palb2, Pcdhga7, Pcsk6, Pde4a, Pdk4, Pdlim1, Pdlim5, Peg3, Phf24, Phrf1, Piwil1, Plekhj1, Ppp1r37, Prnp, Psmd11, Psme2, Ptpn18, R3hdm4, Rabep2, Rasgrp2, Rgs11, Rgs9, Rhbdf1,
Rnf112, Rpl21-ps12, Rps27rt, Rreb1, Rsph10b, Rsrp1, Ryr1, S100a7a, Safb2, Sass6, Sel1l3, Senp8, Serinc2, Spic, Sfxn3, Shank1, Siglecl2, Sim1, Six2, Slc10a4-ps, Slc1a3, Slc25a23, Slc5a3, Slc60a2c, Slfn8,
Smpd4, Snhg11, Snrnp70, Socs2, Srpk1, Srrm2, Ssh3, Stat5a, Stk40, Sumf2, Synj2bp, Tbce, Tbx4, Tctn1, Tent4a, Thg1l, Ticrr, Timmdc1, Tlcd3b, Tle2, Tmem191, Tmem220, Tmem39a, Tmprss6, Tnfrsf18,
Tnfrsf25, Tns3, Topbp1, Traf3, Trim12c, Trim2, Tsg101, Tspoap1, Tulp1, Ubp1, Urod, Uros, Usp14, Vmn1r61, Vmn1r63, Vmn2r29, Vps33b, Xpo4, Ybx2, Zbtb8b, Zdhhc20, Zfp804b, Zfr2, Zim1, Zkscan7

Down-regulated or lower (250):
Zfp783, Engase, Tgoln1, Pld3, Syngr1, Scamp5, Klf10, Cables2, Atp8b1, Slc61a1, Rasgef1b, Dusp14, Ppp1r11, Unc5c, Hspa14, Pln, Clstn1, Ppp1cb, Rbm24, Pdia3, Clu, Paqr8, Elovl2, Sprn, 9030624G23Rik,
Zfp947, Ifrd1, Gucy1b1, Thy1, Nphp3, Ankrd40, Fam168b, Sdcbp, Bscl2, Hipk3, Shf, M6pr, Ctsd, Secisbp2, Tuba1b, Mpdz, Letm1, Dusp5, Kitl, Zfp365, Nr4a3, Atp9a, Atp1b1, Actr5, Ctxn3,
Fkbp14, Moap1, Pcdhga3, Trim37, Cbll1, Ctrc, Ilk, Elp6, Copb2, Nr4a1, Actb, Ubxn2a, App, Sertm1, Eif1b, Shroom2, Baz2b, Ptgs2, Garem1, Arc, Kansl2-ps, Insig1, Htr7, Rest, Yif1b,
Stox1, Stk24, Slc7a7, Net1, Sdc3, Zswim9, Gucy1a1, Nptx1, Snx1, Fastkd5, Bcl10, Ywhag, Ccn3, Camkmt, Wbp11, Smpd1, Sec22b, Ssx2ip, Nxpe3, Egr4, Rcc1, Pet117, Tmem170b, Cntn2, Slc52a2,
Gm14416, Arxes1, Gpm6a, Slc39a10, Fgfr3, Prag1, Sirpa, Serinc3, Lancl2, Tspan7, Igfbp5, Cdk5rap2, Fam131a, Fos, Kcna2, Coq10b, Zfp14, Creb5, Enc1, Egr1, Gpd1, Serinc1, Cx3cl1, Selenof, Hspa8,
Sv2a, Ncapd2, Ncdn, Pars2, Armc5, Cmss1, Amph, Jund, Pdp1, Rpp14, Mesd, Rexo1, Rpl34, Dpysl2, Rpp38, Timp2, Sigmar1, Gabbr2, Slc17a7, Gpr158, Zbtb41, Sdr39u1, Timm23, Fbxo21, Bap1,
Calu, Hyal1, Kcnj4, Ovca2, Mtmr9, Ssr1, Calr, CCL21C, Cabyr, Ube2z, Jun, Brinp1, Fzd3, Nsg2, Tox4, Lamc2, Rgs4, Syvn1, Irf2bp1, Ttc39c, Atp6v0e2, Bmpr2, Rffl, Synpo, Sh3gl1,
Selenok, Hunk, Brcc3, Srf, Slc6a11, Abi2, Prdx1, Ina, Trim59, Rad9a, Nectin1, Rtn3, Eif2ak1, Eif4a2, Tmem9b, Elob, Gm4202, Ubash3b, Rnf144a, Sh2d3c, Tmed2b, Spag6l, Reep5, Dcaf11, St3gal4,
Tti1, Eif3d, 2700099C18Rik, 9530068E07Rik, Atp1a1, Sptbn1, Syt1, Syp, Arl6ip5, Dnajb12, Rnasek, Ppm1a, Cdk5r2, Dusp8, Cdh12, Erh, Mcm9, Tspan31, Il4ra, Prpf3, Fam20b, Rpl32, Rbbp9, Cadm3, Enho,
Ppif, Sertad4b, Ado, Rps5, Cyfip2, B330016D10Rik, Nell2, Gabrd, Otulinl, Extl2, Cmtm4, Marchf6, Tbc1d9b, Smndc1, D630044L22Rik, Bcas1, Gabrb1, Dipk2a, Cep135, Igf1r, Hmgb1, Atp6v0c, Irak4, Errfi1, Strap
